Set: CRCGN013_HEPG2_24H:N07
Species: Homo sapiens
Database: Harmonizome dataset Carcinogenome Chemical Perturbation Carcinogenicity Signatures
Description: glutaraldehyde 38.8 um perturbation at 24 h in HEPG2 (Carcinogenome)
Set type: small molecule perturbation
Association: gene-small molecule perturbation associations by differential expression of gene following small molecule perturbation
Measurement: gene expression by L1000 assay

Increased expression (59):
CDPF1, LRP10, CNPY3, CTSL, LCN2, MVP, LSR, PRR15L, CIAO3, H2BC12, INPP1, NUDT9, SQOR, VPS28, STIMATE, MLLT11, CLPX, INTS3, ALAS1, IKZF1, LYN, MCOLN1, FAT1, ELAC2, CYCS,
EPHB2, SLC35F2, CARMIL1, MMP1, MAP7, TBPL1, MAST2, PRKCQ, GBA1, CSF3, CDC45, H2BC21, CHAC1, MYH4, FOSL1, MTX1, TOMM34, EPYC, CD40, H2AC6, CEBPD, FPGS, PHKA1, GPER1, SQSTM1,
GHRH, TIMP2, ABHD4, LAP3, SLC39A1, RPS6KA1, VGLL4, IER3, TMEM248

Decreased expression (87):
IARS2, LDHD, ADI1, NT5DC2, SLC7A5, AURKB, PLK1, FDFT1, NUP85, PLEKHJ1, CDKN1B, TCTN1, SOAT2, PYCR1, GALE, PCNA, CCNA2, ISOC1, MYBL2, HMGCS1, ALDOC, G3BP1, UBE3C, PECR, AKR7A2,
CCP110, B4GAT1, DERA, EVL, HMGCR, CCNB2, UBE2C, PHGDH, PUF60, PGM1, PCK2, HSD17B11, USP6NL, PSME1, PSRC1, LBR, C2CD5, CNOT8, HADH, COG2, GDPD5, CDK1, CPSF4, PPP1CA, ANAPC15,
SUV39H1, CHEK1, GTPBP8, BNIP3, TIMM9, NHERF1, STMN1, NRIP1, S100A4, BIRC5, GNAS, MRPS7, PAXIP1, DNM1L, CDK4, MELK, MYLK, OXSR1, CDC20, BLMH, ASF1B, SLC37A4, PXMP2, DDIT4, RSU1,
TMEM120B, NFKBIA, GINS2, C5, PDF, HLA-DMA, DHRS2, DCK, IFT81, EIF5, LTA4H, PYGL
